CPC014 HEPG2 6H-hy-10518-10.0
Homo sapiens, Enrichr library LINCS L1000 Chem Pert

Set type: genes differentially expressed after treatment with a drug or compound
Resource: https://clue.io/

Up-regulated or higher (111):
- GABRP (gamma-aminobutyric acid type A receptor subunit pi)
- LASP1 (LIM and SH3 protein 1)
- AGPAT1 (1-acylglycerol-3-phosphate O-acyltransferase 1)
- TOX4 (TOX high mobility group box family member 4)
- KRT4 (keratin 4)
- LYST (lysosomal trafficking regulator)
- HTR3A (5-hydroxytryptamine receptor 3A)
- FRZB (frizzled related protein)
- DTNA (dystrobrevin alpha)
- NR0B2 (nuclear receptor subfamily 0 group B member 2)
- DKFZP434A062 (uncharacterized LOC26102)
- KBTBD11 (kelch repeat and BTB domain containing 11)
- AFF1 (ALF transcription elongation factor 1)
- RREB1 (ras responsive element binding protein 1)
- HACL2 (2-hydroxyacyl-CoA lyase 2)
- HMGA2 (high mobility group AT-hook 2)
- IL22RA1 (interleukin 22 receptor subunit alpha 1)
- EI24 (EI24 autophagy associated transmembrane protein)
- LRP3 (LDL receptor related protein 3)
- JUN (Jun proto-oncogene, AP-1 transcription factor subunit)
- BRD3OS (BRD3 opposite strand)
- BNIP3 (BCL2 interacting protein 3)
- ACTL6B (actin like 6B)
- PCMT1 (protein-L-isoaspartate (D-aspartate) O-methyltransferase)
- BBIP1 (BBSome interacting protein 1)
- CMAS (cytidine monophosphate N-acetylneuraminic acid synthetase)
- IGHM (immunoglobulin heavy constant mu)
- C11orf71 (chromosome 11 open reading frame 71)
- ARHGAP22 (Rho GTPase activating protein 22)
- C1orf56 (chromosome 1 open reading frame 56)
- BRAP (BRCA1 associated protein)
- ZNF83 (zinc finger protein 83)
- KDM4A (lysine demethylase 4A)
- PTPRC (protein tyrosine phosphatase receptor type C)
- ODR4 (odr-4 GPCR localization factor homolog)
- BCKDHB (branched chain keto acid dehydrogenase E1 subunit beta)
- RAP1GAP (RAP1 GTPase activating protein)
- CCDC81 (coiled-coil domain containing 81)
- TM4SF1 (transmembrane 4 L six family member 1)
- AKAP13 (A-kinase anchoring protein 13)
- COCH (cochlin)
- TCF3 (transcription factor 3)
- ZNF821 (zinc finger protein 821)
- LAIR2 (leukocyte associated immunoglobulin like receptor 2)
- CCDC59 (coiled-coil domain containing 59)
- GTF2E2 (general transcription factor IIE subunit 2)
- TBC1D1 (TBC1 domain family member 1)
- ZNF862 (zinc finger protein 862)
- PRCP (prolylcarboxypeptidase)
- UCP3 (uncoupling protein 3)
- PHC1 (polyhomeotic homolog 1)
- PAH (phenylalanine hydroxylase)
- LHCGR (luteinizing hormone/choriogonadotropin receptor)
- KCNQ2 (potassium voltage-gated channel subfamily Q member 2)
- GRK6 (G protein-coupled receptor kinase 6)
- ARHGAP19 (Rho GTPase activating protein 19)
- ATP6V0A1 (ATPase H+ transporting V0 subunit a1)
- XK (X-linked Kx blood group antigen, Kell and VPS13A binding protein)
- IER3IP1 (immediate early response 3 interacting protein 1)
- PSG1 (pregnancy specific beta-1-glycoprotein 1)
- HNRNPA3 (heterogeneous nuclear ribonucleoprotein A3)
- NEU2 (neuraminidase 2)
- LIMCH1 (LIM and calponin homology domains 1)
- ADCY9 (adenylate cyclase 9)
- AHCYL2 (adenosylhomocysteinase like 2)
- H2BC4 (H2B clustered histone 4)
- KARS1 (lysyl-tRNA synthetase 1)
- ZNF10 (zinc finger protein 10)
- CAMK2B (calcium/calmodulin dependent protein kinase II beta)
- SDHB (succinate dehydrogenase complex iron sulfur subunit B)
- GPRASP3 (G protein-coupled receptor associated sorting protein family member 3)
- TRAPPC6A (trafficking protein particle complex subunit 6A)
- EPHA3 (EPH receptor A3)
- ZKSCAN4 (zinc finger with KRAB and SCAN domains 4)
- CHCHD7 (coiled-coil-helix-coiled-coil-helix domain containing 7)
- SLC25A46 (solute carrier family 25 member 46)
- ASRGL1 (asparaginase and isoaspartyl peptidase 1)
- TMPRSS3 (transmembrane serine protease 3)
- APOBEC3A (apolipoprotein B mRNA editing enzyme catalytic subunit 3A)
- ELOC (elongin C)
- NR3C1 (nuclear receptor subfamily 3 group C member 1)
- ITIH3 (inter-alpha-trypsin inhibitor heavy chain 3)
- PPIA (peptidylprolyl isomerase A)
- AGL (amylo-alpha-1,6-glucosidase and 4-alpha-glucanotransferase)
- TGM2 (transglutaminase 2)
- ALDH3B1 (aldehyde dehydrogenase 3 family member B1)
- IL16 (interleukin 16)
- DMAC2 (distal membrane arm assembly component 2)
- NR0B1 (nuclear receptor subfamily 0 group B member 1)
- CPNE6 (copine 6)
- BAHCC1 (BAH domain and coiled-coil containing 1)
- BMAL1 (basic helix-loop-helix ARNT like 1)
- CAPN9 (calpain 9)
- LDOC1 (LDOC1 regulator of NFKB signaling)
- ITGA7 (integrin subunit alpha 7)
- NR3C2 (nuclear receptor subfamily 3 group C member 2)
- NR2E3 (nuclear receptor subfamily 2 group E member 3)
- APBB2 (amyloid beta precursor protein binding family B member 2)
- ATXN2L (ataxin 2 like)
- CYP1A2 (cytochrome P450 family 1 subfamily A member 2)
- ALG8 (ALG8 alpha-1,3-glucosyltransferase)
- CLCNKB (chloride voltage-gated channel Kb)
- HAVCR1 (hepatitis A virus cellular receptor 1)
- KCTD2 (potassium channel tetramerization domain containing 2)
- PPFIBP2 (PPFIB scaffold protein 2)
- HBB (hemoglobin subunit beta)
- EN1 (engrailed homeobox 1)
- TBXA2R (thromboxane A2 receptor)
- KLK13 (kallikrein related peptidase 13)
- ARHGAP33 (Rho GTPase activating protein 33)
- ACOX1 (acyl-CoA oxidase 1)

Down-regulated or lower (135):
- ABCC6 (ATP binding cassette subfamily C member 6)
- ABCC8 (ATP binding cassette subfamily C member 8)
- ABLIM1 (actin binding LIM protein 1)
- ACSM3 (acyl-CoA synthetase medium chain family member 3)
- ACTL7A (actin like 7A)
- ADCY10 (adenylate cyclase 10)
- ADD3 (adducin 3)
- ADRB3 (adrenoceptor beta 3)
- AMBN (ameloblastin)
- ANGPTL2 (angiopoietin like 2)
- ANKRA2 (ankyrin repeat family A member 2)
- ANO2 (anoctamin 2)
- APEH (acylaminoacyl-peptide hydrolase)
- APOC4 (apolipoprotein C4)
- APRT (adenine phosphoribosyltransferase)
- ARHGAP25 (Rho GTPase activating protein 25)
- ARHGAP32 (Rho GTPase activating protein 32)
- ARPC2 (actin related protein 2/3 complex subunit 2)
- ASB1 (ankyrin repeat and SOCS box containing 1)
- ASGR2 (asialoglycoprotein receptor 2)
- ATP2C1 (ATPase secretory pathway Ca2+ transporting 1)
- ATP6V1E1 (ATPase H+ transporting V1 subunit E1)
- ATXN7L1 (ataxin 7 like 1)
- BABAM2 (BRISC and BRCA1 A complex member 2)
- BMP15 (bone morphogenetic protein 15)
- BMP2K (BMP2 inducible kinase)
- BNC2 (basonuclin zinc finger protein 2)
- BRCA2 (BRCA2 DNA repair associated)
- BRD7 (bromodomain containing 7)
- BTG3 (BTG anti-proliferation factor 3)
- CACNB1 (calcium voltage-gated channel auxiliary subunit beta 1)
- CASP10 (caspase 10)
- CASP3 (caspase 3)
- CD69 (CD69 molecule)
- CD86 (CD86 molecule)
- CDH1 (cadherin 1)
- CDHR1 (cadherin related family member 1)
- CENPC (centromere protein C)
- CLPTM1 (CLPTM1 regulator of GABA type A receptor forward trafficking)
- COPZ2 (coat protein complex I subunit zeta 2)
- CORO1A (coronin 1A)
- CPN2 (carboxypeptidase N subunit 2)
- CPS1 (carbamoyl-phosphate synthase 1)
- CRB1 (crumbs cell polarity complex component 1)
- CROCC (ciliary rootlet coiled-coil, rootletin)
- CSF3 (colony stimulating factor 3)
- CSPP1 (centrosome and spindle pole associated protein 1)
- CTRL (chymotrypsin like)
- CYLD (CYLD lysine 63 deubiquitinase)
- CYP3A43 (cytochrome P450 family 3 subfamily A member 43)
- CYP4A11 (cytochrome P450 family 4 subfamily A member 11)
- CYRIA (CYFIP related Rac1 interactor A)
- DAP (death associated protein)
- DAXX (death domain associated protein)
- DEPDC5 (DEP domain containing 5, GATOR1 subcomplex subunit)
- DNAI2 (dynein axonemal intermediate chain 2)
- DNAJA3 (DnaJ heat shock protein family (Hsp40) member A3)
- DNM1 (dynamin 1)
- DR1 (down-regulator of transcription 1)
- EED (embryonic ectoderm development)
- EGFR (epidermal growth factor receptor)
- ELAC1 (elaC ribonuclease Z 1)
- EML3 (EMAP like 3)
- ERLIN1 (ER lipid raft associated 1)
- F7 (coagulation factor VII)
- FAM184A (family with sequence similarity 184 member A)
- FDFT1 (farnesyl-diphosphate farnesyltransferase 1)
- FKBP4 (FKBP prolyl isomerase 4)
- FUT3 (fucosyltransferase 3 (Lewis blood group))
- GAA (alpha glucosidase)
- GABRA4 (gamma-aminobutyric acid type A receptor subunit alpha4)
- GATA3 (GATA binding protein 3)
- GDI2 (GDP dissociation inhibitor 2)
- GNA11 (G protein subunit alpha 11)
- GNAT1 (G protein subunit alpha transducin 1)
- GNG11 (G protein subunit gamma 11)
- GOSR1 (golgi SNAP receptor complex member 1)
- GP2 (glycoprotein 2)
- GPC4 (glypican 4)
- GPR135 (G protein-coupled receptor 135)
- GZMB (granzyme B)
- HCG4B (HLA complex group 4B)
- HDGFL3 (HDGF like 3)
- HFE (homeostatic iron regulator)
- HIKESHI (heat shock protein nuclear import factor hikeshi)
- HRC (histidine rich calcium binding protein)
- HROB (homologous recombination factor with OB-fold)
- HSF1 (heat shock transcription factor 1)
- HSPA8 (heat shock protein family A (Hsp70) member 8)
- ICAM3 (intercellular adhesion molecule 3)
- JADE2 (jade family PHD finger 2)
- JMJD6 (jumonji domain containing 6, arginine demethylase and lysine hydroxylase)
- KHDC4 (KH domain containing 4, pre-mRNA splicing factor)
- KIF14 (kinesin family member 14)
- KLHL21 (kelch like family member 21)
- LIPA (lipase A, lysosomal acid type)
- MAMLD1 (mastermind like domain containing 1)
- MAP2K5 (mitogen-activated protein kinase kinase 5)
- MELK (maternal embryonic leucine zipper kinase)
- METRN (meteorin, glial cell differentiation regulator)
- MNAT1 (MNAT1 component of CDK activating kinase)
- MUC1 (mucin 1, cell surface associated)
- MYRF (myelin regulatory factor)
- NMT1 (N-myristoyltransferase 1)
- NOSIP (nitric oxide synthase interacting protein)
- NPEPL1 (aminopeptidase like 1)
- NR1I2 (nuclear receptor subfamily 1 group I member 2)
- OR2W1 (olfactory receptor family 2 subfamily W member 1)
- OXA1L (OXA1L mitochondrial inner membrane insertase)
- PLEKHH3 (pleckstrin homology, MyTH4 and FERM domain containing H3)
- PLXNA1 (plexin A1)
- PPP1R17 (protein phosphatase 1 regulatory subunit 17)
- PSMD2 (proteasome 26S subunit ubiquitin receptor, non-ATPase 2)
- RAB27A (RAB27A, member RAS oncogene family)
- RBKS (ribokinase)
- RFPL2 (ret finger protein like 2)
- RHOV (ras homolog family member V)
- RNH1 (ribonuclease/angiogenin inhibitor 1)
- RPN1 (ribophorin I)
- SFN (stratifin)
- SGCB (sarcoglycan beta)
- SH3BP5 (SH3 domain binding protein 5)
- SIKE1 (suppressor of IKBKE 1)
- SKIC2 (SKI2 subunit of superkiller complex)
- SLC22A1 (solute carrier family 22 member 1)
- SORBS3 (sorbin and SH3 domain containing 3)
- SPAG7 (sperm associated antigen 7)
- SPEN (spen family transcriptional repressor)
- SPR (sepiapterin reductase)
- SPTAN1 (spectrin alpha, non-erythrocytic 1)
- SQOR (sulfide quinone oxidoreductase)
- STAT5B (signal transducer and activator of transcription 5B)
- YJU2 (YJU2 splicing factor homolog)
- YWHAE (tyrosine 3-monooxygenase/tryptophan 5-monooxygenase activation protein epsilon)
- ZNF586 (zinc finger protein 586)
